NFIA DEFICIENCY MOUSE GSE4623 CREEDSID GENE 667 DOWN
Mus musculus (genes given as human orthologs), ChEA3 benchmark signatures

Content: genes that go down after a single transcription factor is knocked out, knocked down or overexpressed (GEO study)

Genes (320):
ABCA2, ABHD16A, ABHD8, ACHE, ACO2, ADARB1, ADD1, ADGRL1, AGPAT5, AGT, AHCYL1, AKT2, ALAS2, ALDH1A1, ALDOA, ALDOC, ANK1, ANK3, ANXA5, AP1S1, APOD, APOE, APP, ARHGEF25, ATP1A2,
ATP1B2, ATP6V0C, ATP6V1A, ATP6V1D, ATP6V1E1, ATP9A, ATXN7L3B, BCAN, BCAR1, BCAT1, BIN1, BSG, BTBD3, CALB1, CALB2, CBLN1, CBX6, CCK, CCNDBP1, CD81, CD9, CFL1, CHCHD10, CHGB, CITED2,
CKB, CLDN11, CLIC4, CLK1, CLPTM1, CLU, COX6A1, COX7A2, COX7C, CPE, CPLX1, CSRP1, CST3, CTSD, CX3CL1, CYC1, CYFIP2, DBNDD2, DDR1, DENND5A, DIO2, DNM1, DUSP1, DVL1, DYNLL2,
EEF1A2, EIF4A2, ELN, ELOVL5, EN2, ENO2, ENPP2, ENTPD2, FGF1, FKBP1A, FKBP2, FKBP8, FOXO4, FTH1, FXYD1, GAA, GABBR1, GABRA1, GABRA6, GABRG2, GAD1, GAMT, GAPDH, GFAP, GHITM,
GIT1, GJA1, GLRB, GLTP, GNAS, GPD1, GPR37L1, GRIN1, GRINA, GSN, GSTM5, H1-0, H2BC4, HADHB, HCN2, HGS, HOPX, HPCA, HPCAL1, HR, HSP90AA1, HSP90AB1, HSPH1, HTRA1, IFITM10,
IGDCC3, IGSF8, INA, INPP4A, INPP5A, ISCA1, ITIH3, ITM2B, ITM2C, ITPR1, JOSD2, JPH3, JUND, KCNA1, KCNAB2, KCNK1, KLC2, KLF9, KRR1, KRT86, KRTAP5-1, LAMP1, LAPTM4B, LATS2, LCAT,
LMTK1, LPAR1, LRP1, LTBP4, MAG, MAL, MAP1LC3A, MAP1LC3B, MBP, MFGE8, MICOS10, MID1IP1, MOBP, MOG, MPP3, MT1A, MT2A, MT3, MTSS2, MXD4, MYBPC3, MYH14, MYL12B, NAPA, NCDN,
NCKAP1, NDRG1, NDRG2, NDRG4, NDUFB5, NDUFC1, NDUFS2, NDUFS5, NEFH, NEFL, NEFM, NELL2, NEUROD1, NFE2L1, NGEF, NOMO1, NPTN, NPTX1, NR1I4, NREP, NSF, NTSR2, NUDCD3, OCIAD1, OLFM1,
P4HB, PACSIN1, PCBP4, PCDHA12, PCP4, PCSK1N, PCYT2, PDE1B, PENK, PFKM, PGAM1, PGM2, PIP5K1C, PKM, PLA2G7, PLK3, PLP1, PLTP, PNKD, PNPLA2, POLR2A, PPP3CA, PPP3R1, PREPL, PRKACA,
PRKAR1B, PRKCD, PRNP, PSAP, PTPRN, PVALB, PYGM, QDPR, RAB6A, RAMP1, RAP1GAP, REEP5, RETREG2, RGS8, RHOB, RHOG, RMND5A, RNASEK, RND2, RNF10, RNF112, RNF13, RNF208, ROGDI, RSRP1,
RTN4, RXRB, S100B, SAMD4B, SCG2, SCN1A, SCN1B, SCRG1, SELPLG, SEPTIN4, SEPTIN7, SF3A2, SH3BP1, SIRT2, SLC12A2, SLC22A17, SLC32A1, SLC6A9, SNAP25, SNCB, SNRK, SNRPB, SOCS5, SOX10, SPARC,
SPARCL1, SPECC1, SPOCK2, SPOP, SPRR1B, SPRR2E, ST3GAL5, STARD10, STXBP1, SULT4A1, SYN2, SYNGR1, SYP, SYT1, SYT11, SYT2, TAGLN3, TEF, THY1, TLE5, TMEFF2, TMEM176B, TMEM259, TOMM34, TPI1,
TRADD, TSC22D4, TSPAN7, TSPYL4, TTR, TUBA4A, TUBB4A, UBB, UBE2L3, UBL3, UQCRQ, VAMP1, VAMP2, VSNL1, WBP2, YPEL3, YWHAH, YWHAZ, ZC3H3, ZIC1
